HCV JFH1_120Hour-Huh7_5_1_None_GSE29889
Homo sapiens, Harmonizome dataset GEO Signatures of Differentially Expressed Genes for Viral Infections

Study: GSE29889
Link: http://www.ncbi.nlm.nih.gov/geo/query/acc.cgi?acc=GSE29889
Set type: virus perturbation
Association: gene-virus associations by differential expression of gene following viral infection
Measurement: gene expression by microarray

Increased expression (300):
XRN1 RIOK3 THUMPD2 WDR75 VPS13A LPP ZMYM6 PTPN21 GPX8 STAT1 ARHGAP12 THAP9 TMEM68 RABEP1 YTHDC2 TIGAR AKTIP PRP4K EIF1 KIAA1586 RBM24 SMAD2 TTC21B RAB39B ERCC5
SUB1 NDUFS4 PPP4R3B TYW3 HECA JUN TIGD7 MLLT3 ZNF583 C2orf76 TBC1D12 SEC61G RMP64 TRIP4 SELENOI PTRH2 ARIH1 ACOT9 AJUBA PREPL CEP120 MIA3 SDC4 AMD1 MYO5C
PHLDA1 XPA NIBAN1 REL ZNF211 ZC3H8 ZNF684 MATR3 RFX7 RAB27A RUFY2 FAT3 OPA1 GPATCH2 CDK19 CDH19 ZFAND2A NFKBIA CCPG1 HCFC2 TRIL GNPTAB CNIH4 TRMT10A TNKS2
ZNF416 EXOSC1 RADX HOOK3 MXD1 RNMT LPXN LINS1 NSUN6 GLRB RUSC2 ZNF175 SNHG32 RUBCNL MAFG SH3BP2 ARID4A MAP3K5 AMOTL2 PTPRH XRCC4 MRPL47 WDR89 COX16 SULT1C4
TUFT1 WDFY3 HABP4 BRD8 ADAM17 ENPEP CCNDBP1 FAM24B TMF1 ZNF300 ARHGEF12 HSPBAP1 GIN1 PLAAT3 ATF7IP2 ZNF507 VPS13C NBAS RUNDC3B RBAK MRPS18C LRRC70 YPEL5 TARS3 UBE2QL1
PRSS23 PCM1 ZNHIT3 MCEE CRAMP1 DCLRE1A CYLD MYC NUDT12 TRPM7 IFT57 CEP135 GHRHR SYBU CCN1 ATP11B MRPS33 STC2 STK38L HBEGF ADCYAP1 WDR35 POLQ TOMM7 PPL
BIRC3 SNHG8 CEP63 MAP2K4 DACT1 KANSL1L PHF20L1 PHC3 ICA1 IRAK2 EXOSC8 CEP70 DYNC2LI1 MRAS LINC00467 IRF2BP2 JAK2 CCDC82 SGCB DNAJC15 DNAI4 SELENOK NHLH2 GEM MIGA1
RAD18 BEX2 NEXN STK17B NHSL1 RPP40 CPT1B RNF19A SORBS1 RANBP10 SPINK1 ATF3 ATL2 STX16 LAMTOR5 CCT6B VPS41 ATP6V1E1 TMEM140 TDRD3 LRBA BRWD1 PIGC GTF2B MFSD6
ZNF419 BEX1 CNOT4 ARHGEF26 FRMD3 ZNF180 ZNF750 LEPR AKAP5 RNASEH2B PARP6 TRIT1 CELSR2 PCNX1 SYT11 DZIP3 ARFGEF1 ELAPOR2 COBLL1 RAB23 KLF4 KDM1B CFAP263 ACAP2 CYP39A1
TGFB2 WBP1L HUS1 ARFGEF2 MDM4 TFE3 GCFC2 SKIL JMY HOXB4 ELF2 SRSF12 MCFD2 TACC2 EEIG2 SNHG5 PTAR1 USP53 ARL5B RAB11FIP3 RAB32 NPFFR2 AP3B1 ZNF253 TMEM39A
KLRB1 CASP8 LONRF1 PUS7L CUL4B PPP1R15A PDCD10 NAALAD2 ZDHHC17 VIRMA TBCK ATAD2B LNPK NCAM1 NAPG SYCP2L SOCS2 PPP3CC WASHC3 ZNF225 SENP7 FBXL21P DDIT4 KGD4 VIM
CLIP4 TMEM170A CASP4 EPG5 OXCT1 ZNF654 SUV39H2 POMP ZBTB20 CEBPG VLDLR FZD6 TMEM126A ABL2 EML4 MLH1 DCUN1D2 HAL STAM2 PLA1A CSTA KBTBD2 PFKFB2 GRAP PIEZO1

Decreased expression (300):
SPRY4 DAZAP1 EDF1 PIGU FBLN1 HNRNPL RAB15 ATP5ME ITGB5 SNF8 OXA1L ANAPC15 RNF166 KLK2 FAM234A TXNL4A UBAC2 HEBP1 ATXN7L3 CTSB SLC7A10 SAPCD2 NHP2 ETNK2 NUP210
PRDX6 UBAC1 PFDN5 MEX3D CHERP ACADVL CDX2 PSME3 TCTN3 MARVELD1 NQO2 NOTCH1 ZFYVE21 TRIM25 VPS39 ABCF2 NSFL1C PSMC4 NFYC SMARCB1 CIZ1 SEC61A1 TOP6BL RBP1 TRIM28
RNF220 NEK6 TATDN2 TMEM106C ORM2 SUPT4H1 EFCAB6 KEL WDR1 RNF126P1 GSTK1 NDUFS2 TALDO1 RNF24 CALM3 SUCLG1 FBLN5 MARCKSL1 TOMM34 UNG PTPRD SNRPC ZNF362 HAUS4 EPHX2
JAGN1 MDH2 APOE P4HB NABP2 C11orf24 EIF3K ADD1 RILPL2 FARSB HAUS5 LRFN1 SUGP1 CLPTM1L PCDHB5 TRIR MTA1 MYD88 LCMT1 FOXM1 ILKAP FAM117A EMC1 GPS2 FKBP11
SUMO3 DDOST PSMB4 ALDH1B1 LIG1 MCM2 POLR3K SF3A1 LRP1 P3H1 RBM10 CHKB NPLOC4 FKBP4 PSMD13 ACO2 CNDP2 TUBB RNF10 TRADD ABL1 SSU72 GOT1 CCNE1 GLB1
ALKBH5 LSM4 SCLY FDFT1 TUFM CEBPA PDLIM1 LHX6 PLD2 NDUFC2 INTS9 PYM1 EIF2B4 TYK2 SNRPB CPN1 HBE1 H2BC12 TM9SF4 NDUFB8 F11R ECHS1 PCSK6 IRX3 JPT1
STK10 NUDT2 NDUFB11 ASGR2 SERGEF SLC25A20 MAST3 ERGIC3 UCHL1 ESYT1 SURF4 TP53 MRPS14 NUP62 LSM7 PEX5 PCCB NLRP1 GLRX5 WIPI2 KRI1 AAMDC SART1 REEP4 DIO2
VIL1 SUPT5H GTF3C2 FBXL12 ZFPM1 ITM2C LRPAP1 TMEM203 PPIB HADH CDC25C POLR2H CD81 PTPRS APEX2 SHANK3 FBRSL1 ST8SIA3 FTSJ1 SBK1 PFDN6 IP6K2 ASF1B CHCHD10 MTHFD1L
MRPS7 RBM14 PGK1 PLEKHO1 NAA60 RALY BLOC1S1 UQCRQ TMEM214 GPR3 TPI1 TMEM138 PBXIP1 ASB17 BCAM NHSL3 ZDHHC4 VDR H2BC7 ZBBX RBP4 AGXT2 CHMP2A MPRIP HMGA2
RAPGEF1 IDH3B LHX4 AMBP ACAT2 SLX4 SALL2 PDCD2L IFT46 DTX4 SNRPA CARS2 NDUFB9 MTMR14 PNP UBE2Z NRF1 OTUD5 LOC100130452 NDUFA9 TTLL1 HOXA4 ACVR1B UBE2I STEAP3
NAA40 GNA12 ZNF346 TBX6 QARS KDM2B GRP CD276 COA3 RPUSD4 PHF13 SLC29A4 TMEM98 NQO1 NDUFA2 TGFB1 SEC24C PLEKHG5 CAMKK2 MYPOP GOT2 POR NUDC CCDC13 CHST14
PTBP1 AACS PRDX2 CIAPIN1 TIMELESS PSMB7 PTTG3P LAMP1 TMED4 CKB VPS33B RNASET2 NXF1 P4HA2 HSPA1B UROS UNKL ZNF540 NDUFC1 FBXO17 MAP9 GSN PCDHB2 TUBA1C SPIC
